Set: KISS1R M617
Species: Homo sapiens
Database: Enrichr library LINCS L1000 Chem Pert Consensus Sigs
Set type: genes differentially expressed after treatment with a drug or compound
Resource: https://maayanlab.cloud/sigcom-lincs/#/Download

Up-regulated or higher (245):
OPN3, RNASE3, GOLGA8A, EIF2S3, CAMP, LMNB1, KRT17, GABRP, B4GALT5, RECK, TIMM9, LTB, AIM2, FABP4, SAR1A, PTGS2, HNRNPA0, SEMA3C, NVL, CD177, TNFRSF25, IL7, CHRDL1, AKR1C2, CA4,
MS4A3, KCNN4, RXYLT1, AKR1C3, TIPARP, HSD17B2, GMPS, MARCKS, PLIN1, SKP2, MTA1, GSDMB, SPINK2, SERPINF1, VTCN1, CCNI, TCF4, LRP5, CTSG, UQCRB, S100A6, PPIC, SLC1A3, PABPC3, RAB31,
NT5DC2, TMPRSS3, TNC, RGS13, RPS4Y1, LGALS3BP, EMX2, DCUN1D4, PCSK5, TYMS, BPI, ADGRG1, CST7, FTH1, VNN1, ACSL1, PRTN3, ABCA8, ZBED2, ALDH1A1, SFRP1, LAT2, PIP, SLC26A2, MAGEA12,
PCK1, RNASE2, GOLGA8H, TGFBR3, LST1, CCNB1, FAP, CA2, AKR1C1, PPARG, GAS1, BCHE, TCN1, PALMD, ADD2, HEATR1, ZIC1, HMGB2, DKK2, S100A8, ZFP36L2, BSG, TIMELESS, PPOX, CEACAM8,
PLIN3, IRF8, ALOX5AP, DEFA4, DNM1L, NT5E, GRB7, ITGB4, DNAJB2, CST6, IGFBP6, CCL19, MAGEA6, DAXX, RGL1, CLIC5, MAPK6, FGR, BANK1, UBE3B, NRIP1, CD36, PCOLCE2, TRIM29, STEAP1,
RPP38, SDC2, DYRK2, LMNA, MTREX, ACKR1, PADI2, KDSR, ATP5MC2, XK, DDIT4, NCF2, USP48, PCBP2, DRC9, CD58, AQP1, TSLIG3A, RBM34, MEF2C, S100A12, PPID, PCNA, PRG2, APOD,
GREM1, TPM2, TENT4A, CLC, CHN2, SERPINE2, ZFPM2, TRIM16, AZU1, ANXA1, ATP11B, PLPP2, CYBB, CDK14, HNRNPA1, HSPA2, KRT5, TF, UQCRH, SLC4A1, F5, MEOX2, ZKSCAN1, SCGB2A2, CHI3L1,
CEACAM1, RELN, HOXC10, SRC, ADH1B, CRYBG1, KYNU, FHL1, CDC42SE1, KRT14, SLC6A8, ADIPOQ, GALNT12, GRN, DPP8, COL16A1, CFH, CRISP3, ABCF1, ELANE, S100A9, AGTR1, FCN1, EIF3L, GLG1,
SPOP, IL1RN, SYNE2, SERPINA3, RSRP1, ALDH1L1, CYTIP, KRT7, DTX4, PFKM, TRIP6, HMG20B, C1QTNF3, HNRNPH1, LEPR, ADAM10, NRN1, BEX1, TM2D3, CDH3, CS, ZNF395, FNBP1, PDE4DIP, CCL2,
ASS1, CSGALNACT1, CTSK, MYRF, USP21, KCTD12, HOXC6, ALAS2, CRIP2, IPO13, NLGN4X, CHSY1, AHSP, ARF6, RARRES1, CSTA, MED24, EEF2, MAGEA3, LTF

Down-regulated or lower (246):
ABAT, ABCC3, ABCG1, ACAT2, ACKR3, ADGRF5, ALG8, AQP3, ARG2, ARHGAP29, ARHGDIB, ASCL1, ATF3, ATP6V1H, AUTS2, AZGP1, BAG1, BAG3, BST2, C1QA, C1QB, CACNA2D2, CADM1, CBR1, CBR3,
CCN1, CD3D, CD40, CD44, CD55, CDK17, CERS2, CHCHD7, CHI3L2, CHODL, CHST15, CHST2, CIT, CITED2, CLDN10, CLDN5, CNN3, CNTNAP2, CRCT1, CST1, CTH, CTNND1, CTSC, CXCL5, DACH1,
DERA, DHCR24, DKK3, DLC1, DNAJA3, DNAJB1, DNAJC12, DOCK9, DPP4, DSTN, DUSP1, ECM1, EFNA1, EGLN3, ENOPH1, EPCAM, EPS8L1, EZR, F3, FBXO21, FJX1, FN1, FNDC3A, FOS, FOXF1,
FSTL1, FZD7, GALNT1, GDF15, GJA1, GLO1, GOLM1, GPC1, GPM6B, GPRC5A, GPRC5B, GPX3, GSTA4, GULP1, HAL, HAMP, HDGFL3, HERC6, HEY1, HIGD1A, HMOX2, HOPX, HSPA1A, HSPA6, HTATIP2,
ICAM2, IFI27, IFIT1, IFITM1, IFITM2, IFITM3, IGFBP2, IL33R, IRX5, ISG15, ITFG1, ITPR3, JADE2, JUN, JUNB, KCNF1, KRT19, LBH, LEF1, LGR4, LMO3, LTBR, LUM, LYPD1, LYPLA1,
LZTS1, MAD1L1, ME2, MERTK, MMP1, MMP12, MRPL15, MSLN, MSMB, MSMO1, MT1E, MT2A, NARS2, NAV2, NETO2, NNMT, NPY, NTS, NXN, ODC1, OLFML2B, OSBPL9, PAPSS2, PDE8A, PDLIM1,
PDZD2, PER1, PERP, PGBD5, PGC, PGF, PHACTR2, PHLDA1, PHLDA2, PIGB, PIN1, PLAU, PLEKHA5, PLPP3, PLS3, PLSCR1, PLVAP, PLXDC1, PLXNA2, POSTN, PRDX2, PRSS3, PTP4A1, PTPRN2, PUDP,
RAB5IF, RAB8A, RAI14, RAP2A, RBMS1, RBP1, RFK, RFTN1, RGS1, RGS5, RHOB, RNF167, RRBP1, RTN2, SCUBE2, SDCBP, SDF2L1, SDS, SELENOW, SERPING1, SERPINI1, SFTPA2, SFTPB, SFTPC, SLC16A6,
SLC46A3, SMAD3, SMAP1, SMARCA1, SMPDL3A, SOAT1, SORD, SPARCL1, SPR, SPRY1, SST, STK39, STXBP6, SYBU, TACSTD2, TAGLN, TBX3, TCIM, TESC, TFF3, TFPI, TIAM1, TIMP3, TJP2, TM4SF1,
TM7SF2, TMEM176B, TNFSF4, TOX, TPD52, TRAPPC2L, TRH, TSPAN8, TTC39A, UBE2J1, UBL3, UCP2, UFM1, VAMP5, VAMP8, VCAM1, VSIG4, WIPI1, WNT5B, ZC3HAV1, ZNF91
